CPC006 NCIH2073 6H-ski ii-40.0
Homo sapiens, Enrichr library LINCS L1000 Chem Pert

Set type: genes differentially expressed after treatment with a drug or compound
Resource: https://clue.io/

Up-regulated or higher (46):
- HTR3A (5-hydroxytryptamine receptor 3A)
- HSD17B11 (hydroxysteroid 17-beta dehydrogenase 11)
- ARHGAP35 (Rho GTPase activating protein 35)
- ENTPD4 (ectonucleoside triphosphate diphosphohydrolase 4)
- PTK2B (protein tyrosine kinase 2 beta)
- ATP2B4 (ATPase plasma membrane Ca2+ transporting 4)
- G6PC2 (glucose-6-phosphatase catalytic subunit 2)
- RPL31 (ribosomal protein L31)
- TFEB (transcription factor EB)
- SLC1A4 (solute carrier family 1 member 4)
- CHST5 (carbohydrate sulfotransferase 5)
- AP1G2 (adaptor related protein complex 1 subunit gamma 2)
- CRTAP (cartilage associated protein)
- ASRGL1 (asparaginase and isoaspartyl peptidase 1)
- CASC3 (CASC3 exon junction complex subunit)
- PRKAG2 (protein kinase AMP-activated non-catalytic subunit gamma 2)
- ALDH3B1 (aldehyde dehydrogenase 3 family member B1)
- NOL7 (nucleolar protein 7)
- SOS2 (SOS Ras/Rho guanine nucleotide exchange factor 2)
- H3C11 (H3 clustered histone 11)
- NPRL3 (NPR3 like, GATOR1 complex subunit)
- TRAPPC3 (trafficking protein particle complex subunit 3)
- GINS3 (GINS complex subunit 3)
- CLEC10A (C-type lectin domain containing 10A)
- FRS3 (fibroblast growth factor receptor substrate 3)
- DTNB (dystrobrevin beta)
- ZBED8 (zinc finger BED-type containing 8)
- HNF4A (hepatocyte nuclear factor 4 alpha)
- ITGA2B (integrin subunit alpha 2b)
- SHTN1 (shootin 1)
- DYRK2 (dual specificity tyrosine phosphorylation regulated kinase 2)
- C5 (complement C5)
- CNPPD1 (cyclin Pas1/PHO80 domain containing 1)
- EMILIN1 (elastin microfibril interfacer 1)
- IDUA (alpha-L-iduronidase)
- CLDND1 (claudin domain containing 1)
- FERRY3 (FERRY endosomal RAB5 effector complex subunit 3)
- NOP14-AS1 (NOP14 antisense RNA 1)
- MVB12B (multivesicular body subunit 12B)
- CST6 (cystatin E/M)
- NUDT7 (nudix hydrolase 7)
- EPN2 (epsin 2)
- DCAF10 (DDB1 and CUL4 associated factor 10)
- EIF3B (eukaryotic translation initiation factor 3 subunit B)
- SNCA (synuclein alpha)
- ADH5 (alcohol dehydrogenase 5 (class III), chi polypeptide)

Down-regulated or lower (80):
- ARHGAP25 (Rho GTPase activating protein 25)
- CREB3L1 (cAMP responsive element binding protein 3 like 1)
- BZW1 (basic leucine zipper and W2 domains 1)
- CLCN7 (Cl-/H+ antiporter 7)
- PPP1R13L (protein phosphatase 1 regulatory subunit 13 like)
- EIF5A (eukaryotic translation initiation factor 5A)
- INPP1 (inositol polyphosphate-1-phosphatase)
- METRN (meteorin, glial cell differentiation regulator)
- CYP4A11 (cytochrome P450 family 4 subfamily A member 11)
- GNG11 (G protein subunit gamma 11)
- RAC2 (Rac family small GTPase 2)
- EHMT1 (euchromatic histone lysine methyltransferase 1)
- IDH2 (isocitrate dehydrogenase (NADP(+)) 2)
- NOSIP (nitric oxide synthase interacting protein)
- LHX1 (LIM homeobox 1)
- AP1S1 (adaptor related protein complex 1 subunit sigma 1)
- MRPS2 (mitochondrial ribosomal protein S2)
- CCHCR1 (coiled-coil alpha-helical rod protein 1)
- CYP2R1 (cytochrome P450 family 2 subfamily R member 1)
- ALDH18A1 (aldehyde dehydrogenase 18 family member A1)
- PNLIPRP2 (pancreatic lipase related protein 2 (gene/pseudogene))
- RARB (retinoic acid receptor beta)
- CORO1A (coronin 1A)
- ZNF586 (zinc finger protein 586)
- ARSD (arylsulfatase D)
- PMPCA (peptidase, mitochondrial processing subunit alpha)
- MELK (maternal embryonic leucine zipper kinase)
- PNLIPRP1 (pancreatic lipase related protein 1)
- CTAGE1 (cutaneous T cell lymphoma-associated antigen 1)
- ST3GAL6 (ST3 beta-galactoside alpha-2,3-sialyltransferase 6)
- GFI1B (growth factor independent 1B transcriptional repressor)
- IL16 (interleukin 16)
- RAI14 (retinoic acid induced 14)
- CXCR4 (C-X-C motif chemokine receptor 4)
- RAB3GAP1 (RAB3 GTPase activating protein catalytic subunit 1)
- SOX11 (SRY-box transcription factor 11)
- PPP1R12B (protein phosphatase 1 regulatory subunit 12B)
- KDM4B (lysine demethylase 4B)
- MAPKAPK5 (MAPK activated protein kinase 5)
- ADAM17 (ADAM metallopeptidase domain 17)
- PTGER4 (prostaglandin E receptor 4)
- CENPE (centromere protein E)
- IL1R1 (interleukin 1 receptor type 1)
- RAB27A (RAB27A, member RAS oncogene family)
- DICER1 (dicer 1, ribonuclease III)
- DSG2 (desmoglein 2)
- FN1 (fibronectin 1)
- HLTF (helicase like transcription factor)
- LSR (lipolysis stimulated lipoprotein receptor)
- FPR2 (formyl peptide receptor 2)
- PIH1D1 (PIH1 domain containing 1)
- HIP1R (huntingtin interacting protein 1 related)
- PMP22 (peripheral myelin protein 22)
- NR2F6 (nuclear receptor subfamily 2 group F member 6)
- AP1S2 (adaptor related protein complex 1 subunit sigma 2)
- CMPK1 (cytidine/uridine monophosphate kinase 1)
- ACTB (actin beta)
- CLEC7A (C-type lectin domain containing 7A)
- DBP (D-box binding PAR bZIP transcription factor)
- CCL5 (C-C motif chemokine ligand 5)
- ERAP1 (endoplasmic reticulum aminopeptidase 1)
- NR3C1 (nuclear receptor subfamily 3 group C member 1)
- ITGB3 (integrin subunit beta 3)
- EPS8 (EGFR pathway substrate 8, signaling adaptor)
- SKIC2 (SKI2 subunit of superkiller complex)
- FAM182B (family with sequence similarity 182 member B)
- LDAH (lipid droplet associated hydrolase)
- CFLAR (CASP8 and FADD like apoptosis regulator)
- CXCR1 (C-X-C motif chemokine receptor 1)
- NPBWR2 (neuropeptides B and W receptor 2)
- CUL4B (cullin 4B)
- TRMT5 (tRNA methyltransferase 5)
- PKLR (pyruvate kinase L/R)
- CPNE3 (copine 3)
- ZDHHC6 (zDHHC palmitoyltransferase 6)
- IPO9 (importin 9)
- PPAT (phosphoribosyl pyrophosphate amidotransferase)
- KCNK5 (potassium two pore domain channel subfamily K member 5)
- ATP5MJ (ATP synthase membrane subunit j)
- DOCK6 (dedicator of cytokinesis 6)
